Set: CPC012 PC3 6H-BRD-A19248578-10.0
Species: Homo sapiens
Database: Enrichr library LINCS L1000 Chem Pert
Set type: genes differentially expressed after treatment with a drug or compound
Resource: https://clue.io/

Up-regulated or higher (34):
- ADAR (adenosine deaminase RNA specific)
- ADH5 (alcohol dehydrogenase 5 (class III), chi polypeptide)
- AKR1C2 (aldo-keto reductase family 1 member C2)
- ALDH1A3 (aldehyde dehydrogenase 1 family member A3)
- APOE (apolipoprotein E)
- ATP5F1D (ATP synthase F1 subunit delta)
- ATXN2L (ataxin 2 like)
- C1QA (complement C1q A chain)
- C1QB (complement C1q B chain)
- CA14 (carbonic anhydrase 14)
- CACNA1D (calcium voltage-gated channel subunit alpha1 D)
- CALD1 (caldesmon 1)
- CAPRIN1 (cell cycle associated protein 1)
- CASKIN2 (CASK interacting protein 2)
- CCNA2 (cyclin A2)
- CCND1 (cyclin D1)
- CDC25B (cell division cycle 25B)
- CFH (complement factor H)
- DNMT3L (DNA methyltransferase 3 like)
- DST (dystonin)
- EPHA3 (EPH receptor A3)
- FOSL2 (FOS like 2, AP-1 transcription factor subunit)
- GRK6 (G protein-coupled receptor kinase 6)
- GYS1 (glycogen synthase 1)
- ISG20L2 (interferon stimulated exonuclease gene 20 like 2)
- NPY (neuropeptide Y)
- POU5F1P4 (POU class 5 homeobox 1 pseudogene 4)
- PSIP1 (PC4 and SRSF1 interacting protein 1)
- PTK2B (protein tyrosine kinase 2 beta)
- SMC1A (structural maintenance of chromosomes 1A)
- STX1A (syntaxin 1A)
- UBE2C (ubiquitin conjugating enzyme E2 C)
- VWA7 (von Willebrand factor A domain containing 7)
- WASHC3 (WASH complex subunit 3)

Down-regulated or lower (9):
AKT1, ARID4B, BECN1, EXOSC4, HLA-DMA, LINC01565, SH3BP5, TCERG1, TMEM106C
